Organism: Homo sapiens
Source: Harmonizome dataset Tahoe Therapeutics Tahoe 100M Perturbation Atlas
Set type: drug perturbation
Association: gene-drug perturbation associations by differential expression of gene following drug perturbation
Measurement: gene expression by RNA-seq

Increased expression (100):
- FN1 (fibronectin 1)
- PSD3 (pleckstrin and Sec7 domain containing 3)
- KCNMA1 (potassium calcium-activated channel subfamily M alpha 1)
- GBE1 (1,4-alpha-glucan branching enzyme 1)
- COL5A1 (collagen type V alpha 1 chain)
- TMEM178B (transmembrane protein 178B)
- ITPR1 (inositol 1,4,5-trisphosphate receptor type 1)
- AGAP1 (ArfGAP with GTPase domain, ankyrin repeat and PH domain 1)
- FNDC3B (fibronectin type III domain containing 3B)
- PLOD2 (procollagen-lysine,2-oxoglutarate 5-dioxygenase 2)
- CDH13 (cadherin 13)
- ASPH (aspartate beta-hydroxylase)
- NAV1 (neuron navigator 1)
- JARID2 (jumonji and AT-rich interaction domain containing 2)
- COL7A1 (collagen type VII alpha 1 chain)
- GRB10 (growth factor receptor bound protein 10)
- TIMP3 (TIMP metallopeptidase inhibitor 3)
- GNPDA1 (glucosamine-6-phosphate deaminase 1)
- LOXL2 (lysyl oxidase like 2)
- FAM20C (FAM20C golgi associated secretory pathway kinase)
- HSP90B1 (heat shock protein 90 beta family member 1)
- CD109 (CD109 molecule)
- ENO1 (enolase 1)
- DIP2C (DIP2 acetate--CoA ligase C (putative))
- SPTBN1 (spectrin beta, non-erythrocytic 1)
- TRIO (trio Rho guanine nucleotide exchange factor)
- MYH9 (myosin heavy chain 9)
- PCBP3 (poly(rC) binding protein 3)
- TENT5A (terminal nucleotidyltransferase 5A)
- SPARC (secreted protein acidic and cysteine rich)
- ATXN1 (ataxin 1)
- RAD51B (RAD51 paralog B)
- FHIT (fragile histidine triad diadenosine triphosphatase)
- ASAP1 (ArfGAP with SH3 domain, ankyrin repeat and PH domain 1)
- DST (dystonin)
- IGFBP3 (insulin like growth factor binding protein 3)
- FNIP1 (folliculin interacting protein 1)
- FRMD4A (FERM domain containing 4A)
- DLG1 (discs large MAGUK scaffold protein 1)
- ZBTB20 (zinc finger and BTB domain containing 20)
- PTPRG (protein tyrosine phosphatase receptor type G)
- COL1A2 (collagen type I alpha 2 chain)
- CADM1 (cell adhesion molecule 1)
- MAGI2 (membrane associated guanylate kinase, WW and PDZ domain containing 2)
- TNS3 (tensin 3)
- MMP12 (matrix metallopeptidase 12)
- IMMP2L (inner mitochondrial membrane peptidase subunit 2)
- HDAC9 (histone deacetylase 9)
- VEGFA (vascular endothelial growth factor A)
- ZEB1 (zinc finger E-box binding homeobox 1)
- NRP1 (neuropilin 1)
- TGFBI (transforming growth factor beta induced)
- LPP (LIM domain containing preferred translocation partner in lipoma)
- MEF2A (myocyte enhancer factor 2A)
- UBR5 (ubiquitin protein ligase E3 component n-recognin 5)
- ZHX2 (zinc fingers and homeoboxes 2)
- ABCA1 (ATP binding cassette subfamily A member 1)
- EGFR (epidermal growth factor receptor)
- COL6A1 (collagen type VI alpha 1 chain)
- TPM1 (tropomyosin 1)
- MLPH (melanophilin)
- IFI44L (interferon induced protein 44 like)
- NDRG1 (N-myc downstream regulated 1)
- CLIC4 (CLIC family member 4)
- STAT1 (signal transducer and activator of transcription 1)
- SPOCK1 (SPARC (osteonectin), cwcv and kazal like domains proteoglycan 1)
- MCL1 (MCL1 apoptosis regulator, BCL2 family member)
- SLC6A6 (solute carrier family 6 member 6)
- SP100 (SP100 nuclear body protein)
- EXOC4 (exocyst complex component 4)
- SLIT2 (slit guidance ligand 2)
- PARP14 (poly(ADP-ribose) polymerase family member 14)
- KDM4C (lysine demethylase 4C)
- UBE2E2 (ubiquitin conjugating enzyme E2 E2)
- P4HA1 (prolyl 4-hydroxylase subunit alpha 1)
- RUNX1 (RUNX family transcription factor 1)
- USP34 (ubiquitin specific peptidase 34)
- PTPRM (protein tyrosine phosphatase receptor type M)
- COL5A2 (collagen type V alpha 2 chain)
- IQCJ-SCHIP1 (IQCJ-SCHIP1 readthrough)
- ANO6 (anoctamin 6)
- LRMDA (leucine rich melanocyte differentiation associated)
- FBN1 (fibrillin 1)
- SH3RF3 (SH3 domain containing ring finger 3)
- RERE (arginine-glutamic acid dipeptide repeats)
- RNF213 (ring finger protein 213)
- CHST11 (carbohydrate sulfotransferase 11)
- PFKFB4 (6-phosphofructo-2-kinase/fructose-2,6-biphosphatase 4)
- ERRFI1 (ERBB receptor feedback inhibitor 1)
- ROBO1 (roundabout guidance receptor 1)
- CLIP4 (CAP-Gly domain containing linker protein family member 4)
- ESYT2 (extended synaptotagmin 2)
- COL6A2 (collagen type VI alpha 2 chain)
- COL1A1 (collagen type I alpha 1 chain)
- ZSWIM6 (zinc finger SWIM-type containing 6)
- PTK2 (protein tyrosine kinase 2)
- ARHGAP35 (Rho GTPase activating protein 35)
- SMYD3 (SET and MYND domain containing 3)
- EXT1 (exostosin glycosyltransferase 1)
- HIVEP3 (HIVEP zinc finger 3)

Decreased expression (100):
VIM, STC1, GAPDH, MT2A, TFPI2, FTL, CD44, PTMA, TMSB10, RPLP1, NAMPT, B2M, CXCL8, TPT1, RPS6, CENPF, HIF1A, RPS8, ARL6IP1, SMC4, RPL35A, SEPTIN7, RAD21, TOP2A, RPS19,
HMGB2, EIF1, S100A6, GOLGA4, RPS21, GNAS, TPX2, MKI67, TMEM158, GARS1, CALM2, POTEF, RPL34, RPS27A, LGALS1, TPM4, H1-0, FAM162A, ITGB1, NUCKS1, HLA-B, IER3, RPLP2, BHLHE40, ACTG1,
RPL37A, ICAM1, CENPE, RPL32, DIAPH3, KIF5B, CBX3, ZNF292, RPS12, TAF1D, RPL12, HSP90AA1, CKAP2, LMNA, TAX1BP1, HMGB1, EIF5B, S100A9, RPL11, RPS16, RRBP1, HMGA1, PSMA7, SERF2, RPS3,
RPL19, RPS13, NAP1L1, SCLT1, RPL26, LCORL, SEC61G, ANLN, DSTN, RPL36, RPL28, RPL23, SOD2, MIS18BP1, VDAC1, RPL18, YBX1, RPS17, RLF, SLC25A36, RBM25, RPL7A, ATP5F1E, SGO2, PSMD14

Gene list: Sivelestat (sodium tetrahydrate)_RPMI-7951
Sivelestat (sodium tetrahydrate) perturbation in RPMI-7951 cell line (Tahoe Therapeutics)
